Organism: Homo sapiens
Source: CM4AI KOLF21J CRISPRi Gene Perturbation Atlas, Harmonizome

Up-regulated genes (281):
ZNF816 IQCB1 LY9 ZNF502 APOL3 CSNK2A1 DNALI1 ERVW-1 OPRK1 PXT1 LILRB4 GBX1 MYBPHL GJD2 RGN BCAS1 CFAP141 SLC30A10 SPMIP3 MROH7 TCF21 LTBR AVPR1A PABIR1 MLN
FAM222A NUTM2B COL15A1 CLEC6A TLR1 PARP9 CFAP299 SUPT20HL1 KCNJ15 PRR18 OR2B11 FGF16 VPS33B GADL1 ALG10B OR2L2 ADAMTSL5 EREG IL33 TMEM120A GALP PRDM12 AIPL1 LRRC24 PCDHGB6
RSPH10B PCOLCE2 MYL3 NTN5 TNFRSF6B IL1A SPMAP1 WAS EHHADH GBA3 ENTPD2 HEPN1 CD177 SYNCRIP SH2D7 KHDC3L SMPD2 LRATD1 MSMP SLC16A8 LRRC73 HNRNPL HHAT RIC8B C15orf62
ASCL2 CDH17 CCNI2 SIGLEC5 NUDT18 SOSTDC1 KCNJ13 PAQR6 AZGP1 BTG1 KCNC2 MAMLD1 MYOM2 TMIGD2 HAVCR1 SLC31A2 GSDMA REG1A MCC PRAP1 GRAP2 MYO1C MAP4K4 OTOS CABCOCO1
HES7 MAP3K7CL OR51I1 HRH1 ITPKA CD53 MANSC4 CXorf65 SCRT1 NAPSA GTF2I IRF8 SLC26A9 KLK11 FAM178B TPPP LMNTD1 CNKSR1 ANTXR1 ALDH1L1 HAUS3 GPATCH11 NEUROG3 SNRNP70 GBP6
TRMT10C C13orf46 NR1I3 C17orf78 PDCD1 RRAD CHRAC1 SPHK1 PTPN22 ICAM5 TNFRSF11B NWD1 ALLC TNFSF10 GRXCR1 SLC28A1 AMN ATP8B1 MYOZ2 EVC CRYBB1 HMGCS1 RGPD4 TANC2 ABCC12
FNDC9 NTSR1 UCN2 C11orf87 ITGB7 PDCD1LG2 R3HDML KCNN4 PCDHB11 NXPE2 ZNF804A GRHL3 RAMP1 WT1 RNF151 SCRT2 SHC2 NOS1AP TUT4 FABP4 SAXO4 BHLHE40 FIBIN KLHL36 IL37
CD68 CETN1 OR10A6 FAM135B SLC26A4 NHSL1 H1-10 CTSO SDC4 IFIT1B PAX7 TPRX1 ATG14 KCNIP3 ASAH2 OR2A42 GGTA1 SLC2A7 HYCC2 MTRES1 ADGRA2 PRR23A CEND1 CATIP LGSN
IL19 GJB5 DPRX GPR31 ASPA OLIG3 CRELD2 CFAP119 TGM6 LSM14A GNGT1 GRK7 JUP OAS1 SPINK1 CIROP SPTBN5 FMO3 CD80 OR10H1 MPEG1 CANX BPGM ZNF132 DDC
LY6G6D VWA3A KISS1 OR10G3 TRAPPC1 PARVG AMOTL1 DLAT MAPK10 PROX1 RYR2 POC1A TSHZ1 DNAJC5G ALKBH5 MINAR2 OVCH2 EFCAB12 SLAIN2 CALR3 DLX6 GPRC6A SHOX NLRP7 BPIFB3
TMED4 BTNL8 GLOD5 TNFSF15 FAM177B TMIGD3 SHCBP1 SLC9C2 CD209 FAM9C RIMBP3C NPIPB8 KCNE4 KASH5 ACSS1 MSX1 PTPRH A1CF GOLGA8J MYL7 TNIK HSPB9 RASSF8 PRSS21 NR1I2
MMP26 GJA9 CEMP1 LANCL3 MAB21L1 C1QTNF9B

Silenced gene: ARHGEF1
